ALDH3A2
Homo sapiens, Harmonizome dataset LINCS L1000 CMAP CRISPR Knockout Consensus Signatures

aldehyde dehydrogenase 3 family, member A2. Aldehyde dehydrogenase isozymes are thought to play a major role in the detoxification of aldehydes generated by alcohol metabolism and lipid peroxidation. This gene product catalyzes the oxidation of long-chain aliphatic aldehydes to fatty acid. Mutations in the gene cause Sjogren-Larsson syndrome. Alternatively spliced transcript variants encoding different isoforms have been found for this gene. [provided by RefSeq, Jul 2008] (NCBI Entrez Gene Database, 224)

Link: https://ncbi.nlm.nih.gov/gene/224
Set type: gene perturbation
Association: gene-gene associations by differential expression of gene A following perturbation of gene B
Measurement: gene expression by L1000 assay

Increased expression (249):
KRT14, KRT5, KRT17, LAMP3, NFATC3, S100A9, SFN, SOX9, KRT15, S100A7, ALOX5AP, TUBB2A, LTF, PRSS21, IGFBP2, CLCA2, PRAME, SIRT3, KRT6A, IL1RN, RNASE1, AQP3, TNFSF10, TRIM29, SPRR1B,
MMP12, S100A2, GPI, ZNF395, KRT1, COCH, AUTS2, PI3, DNMBP, KLK11, KRT16, MAGEA3, SLPI, USP18, TSKU, DEFB1, GSTP1, IFI35, PDLIM1, SMARCD2, KCNN4, IFITM1, ACACA, CSTA, KIFAP3,
HPGD, GRB7, SRD5A1, CA12, CCL22, COG7, PRKCA, MXI1, XCL1, ALOX5, HNMT, B4GALT5, SMC1A, LAGE3, SLC2A1, TMC5, RETREG3, EIF2AK2, ACP5, SLAMF7, ITGB4, MRTFB, IMPDH2, PLAUR, PSMF1,
NBR1, NBAS, CX3CL1, SELENBP1, ACP6, CXCL13, MED22, SPRR2B, NES, IGLL1, VEGFA, XPO7, SPRR1A, SFTPA2, KLK10, CD248, SNX11, SPINK5, BPGM, FXYD3, DRC9, PACSIN2, BAMBI, KMO, NCF2,
NIP7, PRAF2, CRYBG1, PKP1, IGSF3, HSP90B2P, KRT6B, RRBP1, RELB, DAXX, CST7, LCP1, SCGB1A1, SLC7A1, C1QA, COMT, RHOC, G6PD, CD151, ACSF2, TTC3, FANCA, IFITM2, TP63, ITGA3,
TRAPPC3, BHLHE40, CCL4, FGFBP1, ETHE1, SLC4A1, STYXL1, MSMO1, EFNB2, KYNU, CLCN3, AIM2, RFC2, ATP11B, NKX3-1, BCL2A1, DKK1, TARBP1, RSL1D1, POU2AF1, IGFBP4, NIPSNAP1, HTRA2, SMCO4, CCNF,
ATP1A1, GIMAP4, UTP14A, PTPN2, CHN1, AQP1, ETFB, LAMC2, RNF167, PENK, FSCN1, ALAS2, SIX2, RALBP1, C1orf115, MYBPC1, ARHGEF12, CRELD2, CNOT4, GPM6B, TMEM45A, UQCRC1, SERPINB5, OAS2, PIP,
SLC16A1, PSMD3, DENND2B, TPST2, IFI27, TGM2, SLC1A5, ECI2, ACO2, COL5A1, GPM6A, UFC1, RNF187, PCOLCE2, EIF3D, GRWD1, IL1B, VSIG4, TNFRSF9, PLCB1, MVP, LAMB3, UBAP2, DSP, CSRP1,
IVNS1ABP, CHKB, ARID5B, ZKSCAN1, RCAN1, GALNT10, DEPP1, DHRS1, HCP5, ASCC2, CD59, CHST15, CHST2, MARCHF8, COX15, CAPNS1, PCOLCE, PFN2, IFI30, SRC, ALDH3B1, DIPK1A, GARS1, HSPB1, COA3,
TFAP2A, CDK14, ARL4A, SF3A1, COL1A2, IL1A, SLC25A4, AK4, SARS1, BTN3A3, VKORC1, JUP, PHB1, NDUFA10, RPS5, KLHDC10, GTPBP1, XIC, HK1, TBL2, SCARA3, CSRP3, KLRK1, TTC38

Decreased expression (250):
MAP7, ASPN, NPY1R, LXN, SLC38A1, EIF5A, ARHGAP29, PROM1, S100P, SFRP4, CILP, RGS5, KRT19, GREM1, PLN, COL10A1, HOMER2, BEX4, ESR1, SLC38A2, PLAAT3, HHEX, TFPI2, PLXNC1, MIR22HG,
C3orf52, H2AZ2, TSPAN13, KDM5D, THBS2, CXCL12, GNAS, PHACTR2, CPE, PTGER3, HSPB8, HEBP2, GAS1, SELENOT, DHRS2, NID2, DCLK1, EEF1A2, CD36, DDX21, RAP1GAP2, TFF1, PRKAR2B, ZFPM2, PTS,
KCNJ16, PDLIM3, PCLAF, THBS4, PXDN, AMIGO2, RTN2, ENPP1, MCM2, MBOAT7, GNG11, DCPH1, SUB1, KRT8, SCD5, CD55, WWP1, PNN, TFDP1, LYN, KRT7, FZD6, TBC1D9, NCK1, CRYZ,
BEX1, PLOD2, LGR4, IPO13, MFAP5, ARMCX1, CDV3, SAMD4A, STK10, CPB1, HSPA14, ATP5MG, DCN, SCGB2A1, MAN2A1, SFRP1, RPS27L, PLK2, FILIP1L, SERPINF1, DDIT3, NPTX2, ATP1A2, TRAM1, TIGAR,
DHDDS, TENT5A, SLCO4A1, DEPTOR, EEF1E1, PTGIS, CGA, TAF9, ADIPOQ, TSPAN12, FRZB, NPM3, FGF13, MORF4L1, EPCAM, TRMT11, OPHN1, CKS2, RET, PKP2, FYB1, NNMT, RWDD1, VCAN, IL6ST,
SLC30A1, CCNE2, MDFIC, CHP1, ETS2, KIF1A, S100A4, ADH1B, PTPRD, LYZ, PDE10A, FBXL5, PDGFRL, PCSK1, COL15A1, VAMP1, RUFY3, LAMP5, CALCA, DCK, MSLN, MACROH2A1, WTAP, NAP1L2, MB,
TCP1, TRA2A, PRKACB, GCH1, PCNP, VLDLR, LIN28A, ELOC, TMEM126B, LUM, POLR2D, CCNA2, FGL2, LSM5, MXRA5, CNPY3, PRRG1, TMED5, MAPK6, COMP, DACT1, SHMT1, MUC2, EAPP, SEMA6A,
PSCA, RETREG1, FNBP1L, CALB2, RNASE2, SPON2, GINS1, ARHGAP32, ELK3, ENY2, CCNG1, RERGL, LACTB2, SEC23A, TESC, EFHD2, CDKN1C, PLPP2, PTPRN2, LRRC1, MTFR1, CGRRF1, GULP1, INSR, PFDN4,
DUSP1, CST3, ABCA8, MPO, CITED2, CEP43, GTPBP8, PLAAT1, RSL24D1, TAGLN, PDZK1, HOXC6, SLC19A2, CYBA, DNMT3B, PEG3, TNMD, ADCY1, RBPMS, TCEAL2, CDS1, PSMD6, MORC4, UBE2D3, PDZRN3,
SLC25A46, GPX3, GTF2A2, SLC20A1, STRAP, CAPZA2, PHYH, DYNLL1, DDX3Y, CRHBP, SNRPG, TASOR2, ZNF721, ARL6IP5, ARGLU1, ABCC5, RAD23B, NR2C1, ECT2, TPD52L1, SRSF7, FHL1, ECM2, APOA1, THBS1
